# UBE2S

Organism: Homo sapiens
Source: CM4AI KOLF21J CRISPRi Gene Perturbation Atlas, Harmonizome

Up-regulated genes (269):
ABHD1, ACE2, ACOD1, ADAM29, ADAMTSL5, ADH6, ADM5, ADRB2, AK4, AKR1D1, AKR7L, ALDH8A1, ALKAL1, ALLC, ANXA13, APOA1, APOA2, ARGFX, ARID3C, ARL5C, ARMC6, ART4, ASB12, ASMT, ASPA,
ATP2B2, ATP6V0A1, ATP6V1F, ATXN1L, AVP, BCL2L11, BDKRB2, BFAR, BMP8B, C1orf146, C1QL4, C2orf80, C6, CALHM3, CBLN3, CCIN, CCL25, CCL27, CCNB2, CD226, CD40, CD93, CDK5RAP1, CEP57L1, CFAP119,
CFAP52, CHIC2, CHMP2B, CIMAP2, CKAP2L, CLEC7A, CLRN1, CMTM5, CNNM1, COL9A2, COLEC10, COX7B2, COX8C, CPLANE2, CRHR1, DDTL, DMRT1, DNAJC24, DNTT, DRD3, DRP2, DSG4, EFCC1, ELOVL3, EPO,
ERAP2, ERLN, EXOC3L1, FAM133B, FAM168B, FAM228A, FAM89A, FOXP3, FRA10AC1, FSHR, GABRR2, GALE, GALR3, GATA1, GATA6, GLIS2, GNA15, GNG13, GOLGA7B, GPR132, GPR183, GPR26, GPR37L1, GPT, GSTA1,
GSTA4, H3-3B, HES7, HMGB1, HNRNPD, HPCA, HS3ST6, HSPA1L, HTR1B, HTR4, HUS1B, IL17B, IL17REL, IL19, IL1A, IL36R, IQGAP3, ISL1, ITGB7, IZUMO3, IZUMO4, KCNJ15, KIF20B, KLF7, KLHDC10,
KLRF1, KRT222, KRT80, KTN1, LATS1, LBX2, LCN12, LCN9, LOC102724877, LOC107986837, LOC122539214, LPO, LRRC38, LSM11, LY6G6D, LYZL1, MAPRE1, MED20, MLEC, MRPL34, MRPS10, MRPS7, MSMP, MST1, MTX1,
MYO1G, NAP1L2, NCCRP1, NMUR1, NMUR2, NOTCH2NLR, NR2F2, NUP107, NUP43, OARD1, OCM, OR14A2, OR56B2, OVCH1, PAX9, PCDHB1, PCK1, PDF, PEAK3, PGBDF, PGLYRP2, PIAS1, PIP4K2B, PLA1A, POMP,
POU2F3, PPBP, PPIG, PPP1R3C, PRG3, PRKAG2, PROC, PROSER3, PRPH, PSMD7, PTGFR, PTPN20, PXT1, RAB11B, RAB1B, RAC1, RAN, RANGRF, RDH8, RFPL3, RNASE9, RPS9, RRP8, RSPRY1, S1PR5,
SAA1, SACK1A, SEC62, SERPINB8, SEZ6L, SH2D1B, SHANK1, SIX4, SLC28A3, SLC29A2, SLC30A4, SLC6A13, SLC6A2, SLC6A20, SLC6A4, SMIM31, SMPD1, SNX17, SPAG6, SPATA31C2, SPINK9, SPRR2F, STX11, STYXL2, SUN1,
TAF9B, TBL1XR1, TBX22, TCAP, TCEAL7, TIE1, TIMM23B, TM4SF20, TMC6, TMEM176A, TMEM255A, TMEM45A, TMPRSS12, TOX2, TPT1, TRIM15, TRIM31, TRIM69, TRPV3, TSHR, TSPO, TXNDC8, UBA52, UBXN1, UMPS,
UNC13C, USF1, VANGL1, VSIG10L2, YIPF7, YKT6, ZACN, ZAP70, ZBTB16, ZBTB9, ZC3H11B, ZEB2, ZNF311, ZNF354B, ZNF491, ZNF627, ZNF831, ZNF891, ZNHIT3
